Dlx1 Making Bulb Pax6 GSE121213 1
Mus musculus, Enrichr library RNAseq Automatic GEO Signatures Mouse

Study: GSE121213
Set type: genes differentially expressed between conditions of a GEO RNA-seq study

Up-regulated or higher (250):
9430015G10Rik, AC152063.15, Adamts10, Adarb2, Akna, Alms1, Anp32e, Hap1, Arhgap11a, Arhgap19, Arhgef40, Arid3c, Arl4d, Arrdc4, Arx, Aspm, Atad2, Rad54l, Aurka, Aurkb, Bcan, Brca1, Brinp2, Btg1, Bub1b,
Cachd1, Cacna2d2, Cald1, Carhsp1, Ccdc88a, Ccnb1, Ccnd2, Ccnf, Cd1d1, Cdc20, Cdc42se2, Cdc45, Cdc6, Cdca2, Cdca7, Cdca7l, Cdk1, Cdk14, Cdk17, Celf4, Cenpa, Cenpe, Cenpf, Cenph, Cenpn,
Cep192, Cep55, Chaf1a, Chd7, Chek1, Ckap2, Ckap2l, Clspn, Csrp1, Ctdsp2, Dcbld2, Dchs2, Dclk2, Ddr1, Cit, Dlgap5, Dlx1, Dlx2, Dlx5, Dlx6, Dock11, Dscaml1, Dtl, Dtx3l, E2f2,
E2f7, Efs, Enox1, Erbb4, Esco2, Espl1, Ets1, Etv1, Exo1, Fancd2, Fbxo5, Foxm1, Gad1, Gad2, Glcci1, Gm13889, Gm20431, Gnai2, Golm1, Grb10, Gria1, Gria4, Grm4, Gsx2, H1f0,
H2ax, H2az2, Hells, Hmgb2, Id4, Incenp, Jun, Kcnh4, Kdm3a, Kdm7a, Kif11, Kif20b, Kif22, Kif23, Kif4, Kifc5b, Klhl13, Knl1, Kntc1, Lbh, Lhx6, Lig1, Lima1, Lmnb1, Map3k1,
Map3k20, Mcm2, Mcm3, Mcm5, Mcm6, Mcm7, Mdc1, Metap1d, Mis18bp1, Mki67, Mpdz, Pfn2, Mpped2, Mxd3, Mybl1, Mybl2, Myt1, Ncapd2, Ncapg, Ncaph, Ncor2, Ndc80, Nde1, Neb, Nedd4,
Nemp2, Nlk, Nnat, Notch1, Nrp2, Nrxn3, Nusap1, Pask, Pax6, Pbx3, Pcdh1, Pclaf, Pcna, Pde4dip, Peg10, Pid1, Pimreg, Pipox, Pkmyt1, Plcb4, Plekhh2, Pold1, Pole, Polq, Pou3f4,
Prag1, Prc1, Prim1, Prokr2, Prox1, Psrc1, Ptbp3, Racgap1, Rad54b, Rara, Reln, Rffl, Rftn2, Rnasel, Rnd3, Rnf13, Robo3, Rrm1, Rrm2, Sall1, Sdk2, Sel1l3, Sgo2a, Shcbp1, Shisal1,
Slain1, Slc18a2, Slc32a1, Slc6a1, Slc9a5, Slitrk3, Smc2, Smc4, Smoc1, Sox1, Sox2, Sox6, Sox9, Sp8, Sp9, Spag5, Srgap2, St18, Stat5b, Tacc3, Ticrr, Timeless, Tle1, Tle2, Tmem123,
Tmem47, Tmpo, Tmtc2, Top2a, Tox3, Tpx2, Trim36, Trps1, Tshz1, Uhrf1, Vav2, Vax1, Wdhd1, Wdr62, Wls, Wnt5a, Zeb1, Zfp219, Zfp367, Zfp516, Zfp618, Zfp704, Zgrf1, Zic1, Zic2

Down-regulated or lower (250):
1110002E22Rik, 1700066M21Rik, 6430548M08Rik, 9330132A10Rik, Ablim1, Actr3b, Adamts2, Adamts20, Adcy1, Adgrl2, Aff2, Aff3, Akt3, Aldoc, Arfgef3, Arhgap20, Arhgef25, Arl15, Atp8a1, Atrnl1, Bcl6, Bmpr1b, Boc, Cacna2d1, Cadm2,
Camkv, Cap2, Carmil3, Cbfa2t2, Ccbe1, Ccl21d, Cd24a, Cdh10, Cdh12, Cdh4, Cdh6, Cdkl5, Celsr1, Chga, Cldn3, Clmp, Clstn2, Clvs1, Cnr1, Cntn2, Col22a1, Cplx2, Cux1, Cyria, D430041D05Rik,
Dab1, Dapp1, Dbi, Dkk3, Dmxl2, Dok5, Dpy19l1, Dscam, Dsel, Dst, Dtx4, Dync1i1, Eif1b, Elmod1, Eml1, Eml2, Eml5, Emx1, Enc1, Eomes, Epha3, F2r, Fam168a, Fam171b, Fam174b,
Fam8a1, Fgfbp3, Focad, Foxp1, Foxred2, Frem2, Frmd4a, Frmd4b, Frmd6, Frrs1l, Fut9, Gas7, Gipr, Gm1043, Gm10600, Gm13301, Gm5859, Gnal, Gpm6a, Gpr85, Gramd1b, Grin2b, Grm3, Gucy1a1, Heg1,
Hs3st1, Hs3st4, Hs6st2, Igfbp5, Itpk1, Itpr1, Jakmip1, Jakmip3, Kctd12, Kctd4, Kif21b, Kif26b, Kif5c, Klhl29, Lhx2, Limch1, Lmo7, Lratd1, Lrpap1, Luzp2, Ly6g6e, Lypd6, Lzts1, Magi3, Marchf4,
Masp1, Mdga1, Mef2c, Mims2, Mllt3, Mmd2, Mmp17, Mpped1, Mturn, Myt1l, Nav2, Nckap5, Ndrg1, Ndst3, Necab1, Nectin3, Nek6, Neurod1, Neurod2, Neurod4, Neurod6, Neurog2, Nfasc, Nfe2l3, Nmnat1,
Nos1, Nrn1, Nt5dc3, Ntsr1, Nuak1, Osbpl6, Pam, Paqr8, Pcdh7, Pde1b, Pkdcc, Plcxd2, Plppr1, Plxna4, Rbp7, Pou3f2, Pou3f3, Ppfia2, Ppfia4, Ppp1r16b, Ppp1r1b, Ppp2r1b, Ppp2r2b, Prdm16, Prex1,
Prkar1b, Prkar2b, Prokr1, Ptgfrn, Ptn, Ptpn4, Ptprd, Ptprk, Ptpro, Ptprt, Ptx3, Rab3c, Rabgap1l, Rai14, Rasgef1b, Rbfox1, Rbfox3, Rbm24, Rlbp1, Rnd2, Robo2, Ryr1, Satb2, Scn2a, Scrn1,
Scube1, Sdc3, Sema3a, Sema3c, Sema5a, Serinc5, Sfrp1, Sfrp2, Sh3bgrl2, Shisa2, Sik2, Slc17a6, Slc17a7, Slc6a17, Slc8a1, Sorl1, Sptan1, Sptbn2, Srgap1, Sstr2, St6gal2, Sybu, Syt7, Tbr1, Tfap2c,
Tfap2d, Tgfbr1, Tle4, Tln2, Tmem132b, Tmem158, Tmem74, Tmtc1, Tnc, Tnik, Trim67, Trim9, Tsc22d1, Ttc28, Tubb4a, Uggt2, Unc5d, Ust, Veph1, Vxn, Wscd1, Wwc1, Zbtb18, Zbtb38, Znrf2
